# CPC002 PC3 24H-yc-1-10.0

Organism: Homo sapiens
Source: Enrichr library LINCS L1000 Chem Pert
Set type: genes differentially expressed after treatment with a drug or compound
Resource: https://clue.io/

Up-regulated or higher (11):
C5, DTNA, HNRNPDL, IGHM, ITGA2B, MEAK7, NR0B1, NRG1, PPP1R17, SIKE1, SSTR3

Down-regulated or lower (11):
BCL2, CCDC25, COCH, DCTN5, FGF14, HTR3A, ITGB4, NR4A2, SLC5A6, TRPM3, ZRSR2
